Gene list: BRD-K49687815
Species: Homo sapiens
Database: Harmonizome dataset LINCS L1000 CMAP Chemical Perturbation Consensus Signatures
Set type: small molecule perturbation
Association: gene-small molecule associations by differential expression of gene following small molecule perturbation
Measurement: gene expression by L1000 assay

Increased expression (3):
- STUB1 (STIP1 homology and U-box containing protein 1)
- LRPAP1 (LDL receptor related protein associated protein 1)
- NUDT9 (nudix hydrolase 9)

Decreased expression (2):
GAPDH CIAO3
